Organism: Homo sapiens
Source: Enrichr library LINCS L1000 Chem Pert
Set type: genes differentially expressed after treatment with a drug or compound
Resource: https://clue.io/

Up-regulated or higher (26):
- FTSJ1 (FtsJ RNA 2'-O-methyltransferase 1)
- DPY19L4 (dpy-19 like 4)
- B3GALT2 (beta-1,3-galactosyltransferase 2)
- CCL5 (C-C motif chemokine ligand 5)
- CNPPD1 (cyclin Pas1/PHO80 domain containing 1)
- HLA-DRA (major histocompatibility complex, class II, DR alpha)
- CNOT1 (CCR4-NOT transcription complex subunit 1)
- BRCA2 (BRCA2 DNA repair associated)
- TMEM230 (transmembrane protein 230)
- RAB27A (RAB27A, member RAS oncogene family)
- NOP14-AS1 (NOP14 antisense RNA 1)
- RBM6 (RNA binding motif protein 6)
- APOC4 (apolipoprotein C4)
- APOD (apolipoprotein D)
- APMAP (adipocyte plasma membrane associated protein)
- AP1M2 (adaptor related protein complex 1 subunit mu 2)
- USP14 (ubiquitin specific peptidase 14)
- ARMC6 (armadillo repeat containing 6)
- ENPP1 (ectonucleotide pyrophosphatase/phosphodiesterase 1)
- SNHG20 (small nucleolar RNA host gene 20)
- NUP133 (nucleoporin 133)
- CLDND1 (claudin domain containing 1)
- CXXC1 (CXXC finger protein 1)
- ATP6V0E2 (ATPase H+ transporting V0 subunit e2)
- ARHGAP35 (Rho GTPase activating protein 35)
- ASGR2 (asialoglycoprotein receptor 2)

Down-regulated or lower (33):
XK, ETF1, ATP6V0C, ANK1, TSEN2, CIRBP, ABR, STK38, DLGAP1, FUBP1, IL16, HESX1, HAVCR1, ANGPT2, GZMH, CD207, TMCO1, CD7, ANXA2P1, PSMC3IP, ADRA1A, CEACAM1, BMAL1, GBE1, PRAMEF11,
NOTCH1, IL1R1, CYLD, JADE2, CFLAR, FCGR2C, NPM1, MTCL1

Gene set: CPD001 MCF7 6H-diphemanil methylsulfate-10.0
